adiphenine
Homo sapiens, DSigDB

Evidence: expression signature from Connectivity Map microarrays

Down in MCF7 cells (11):
EIF5A, TRA2A, WASL, ATP1B1, SPEN, NRIP1, TOB2, BLTP2, LINC00273, CERT1, ATXN7L3B

Up in PC3 cells (1):
PPP3R1
